Set: BRD-A19633847_PERHEXILINE MALEATE_HT115_6.0_h_10.0_um
Species: Homo sapiens
Database: Harmonizome dataset LINCS L1000 CMAP Signatures of Differentially Expressed Genes for Small Molecules
Set type: small molecule perturbation
Association: gene-small molecule associations by differential expression of gene following small molecule perturbation
Measurement: gene expression by L1000 assay

Increased expression (213):
SERPINB1, GPRC5A, IFRD1, DEPP1, FHL2, CSTA, LAMB3, GADD45A, TNFRSF21, TUFT1, JAG1, MBNL2, RNF19B, IER3, S100P, NFIL3, TES, HMGCR, KLF4, RCAN1, HMGCS1, EREG, DENND5A, CXCL3, CXCL2,
FOSL1, PER1, SOCS2, NTRK2, KLF11, CFD, TFF1, KLF9, TUBB6, CCNL1, HBEGF, MAP3K8, CEP15, HMOX1, ME1, MIR22HG, IRS2, TERF2IP, SIK1, MMP1, NAMPT, TGIF1, IGFBP3, KRT18, SAT1,
SARS1, LHFPL6, JUND, DDIT3, ANXA1, VEGFA, TRIM16, CXCL1, JUNB, FUT1, TNFAIP2, ODC1, PMAIP1, KLF10, NPY1R, IRF1, NR4A2, DUSP5, GFPT1, KCNK1, TIPARP, IER2, UPP1, ATF4, DNAJB9,
EIF1, FOSB, INSIG1, F3, SDCBP, NFE2L2, MT1X, TGFA, ALDH1A3, BIRC3, BMAL2, TM4SF1, AKR1C2, MAP1LC3B, NIBAN1, CYP1B1, LAMA3, KYNU, TNFAIP3, TSPAN8, CD55, CEBPB, MAFF, PHLDA2, TXNRD1,
TARS1, CTH, TMEM100, 1060P11.3, PITPNC1, TSC22D1, GARS1, LIF, CLIC4, RRP12, LPAR2, ANXA3, PPP1R15A, HES1, SELE, ATF3, SLC3A2, PHLDA1, CDKN1A, ARHGEF2, PTGS2, NR4A1, TNFAIP6, APOBEC3B, SCD,
IDI1, BTG2, FABP4, AREG, ASNS, HSPA6, SLC7A11, ADAMTS1, ZFAND5, ZFP36, NFKBIA, SLC5A6, NPC1, SMAD3, SCGB2A1, FXYD3, LDLR, PGD, DUSP1, FOSL2, CRISPLD2, STK17A, EGR1, MMP10, BHLHE40,
ADM, MAP2K3, CHIC2, MCL1, ZC3H12A, PLAU, DUSP4, SOX9, PFKFB3, YPEL5, CD58, PLAUR, TNIP1, CD36, G0S2, NR4A3, IER5, CEBPD, ARL4C, JMJD1C, TSC22D3, CCL20, IGFBP6, GEM, GADD45B,
RIPK2, PDGFA, ISG20, RND1, PLAT, TRIB1, IL1A, GATA6, XBP1, CHAC1, VCL, CARS1, GRB10, RIOK3, ABHD4, FOXO3, RHOB, JUN, FOS, NRIP1, IL6, SERPINE2, YBX3, KLF2, SLC7A5,
UGDH, SLC25A37, H2AC6, MYOF, KRT19, PRNP, RELB, MT1HL1, BTG1, CXCL8, KLF6, AKR1B10, DDIT4

Decreased expression (37):
- ACSF2 (acyl-CoA synthetase family member 2)
- ATP5ME (ATP synthase membrane subunit e)
- B3GNT1
- CA12 (carbonic anhydrase 12)
- CDC25A (cell division cycle 25A)
- CP (ceruloplasmin)
- EIF5A (eukaryotic translation initiation factor 5A)
- EPHB2 (EPH receptor B2)
- ERG (ETS transcription factor ERG)
- EYA1 (EYA transcriptional coactivator and phosphatase 1)
- FCGBP (Fc gamma binding protein)
- FGFR2 (fibroblast growth factor receptor 2)
- FGFR3 (fibroblast growth factor receptor 3)
- HLA-DMB (major histocompatibility complex, class II, DM beta)
- HOXA10 (homeobox A10)
- HPGD (15-hydroxyprostaglandin dehydrogenase)
- HSD11B2 (hydroxysteroid 11-beta dehydrogenase 2)
- ID3 (inhibitor of DNA binding 3)
- IDH2 (isocitrate dehydrogenase (NADP(+)) 2)
- KCTD12 (potassium channel tetramerization domain containing 12)
- LBR (lamin B receptor)
- LOX (lysyl oxidase)
- MAP2K6 (mitogen-activated protein kinase kinase 6)
- MCAM (melanoma cell adhesion molecule)
- MLEC (malectin)
- MMP9 (matrix metallopeptidase 9)
- NFATC3 (nuclear factor of activated T cells 3)
- PCOLCE (procollagen C-endopeptidase enhancer)
- PON2 (paraoxonase 2)
- POSTN (periostin)
- SEMA3F (semaphorin 3F)
- SKP2 (S-phase kinase associated protein 2)
- SORL1 (sortilin related receptor 1)
- TCF4 (transcription factor 4)
- TMEM106C (transmembrane protein 106C)
- TWIST1 (twist family bHLH transcription factor 1)
- UCHL1 (ubiquitin C-terminal hydrolase L1)
